Organism: Homo sapiens
Source: Enrichr library LINCS L1000 Chem Pert
Set type: genes differentially expressed after treatment with a drug or compound
Resource: https://clue.io/

Up-regulated or higher (38):
ADIRF AMDHD2 ASNS BEX3 CA2 CCL5 CDKN1A CFD CHAC1 EIF4EBP1 ELF5 ESRP1 FLG FOXC1 GARS1 GDF15 GZMK KLF5 LITAF MBP MLPH MTHFD2 NQO1 PCK2 PHGDH
PLPP2 PRF1 PRKCZ PSAT1 PTGDS S100P SCGB2A1 SLC7A1 SLC7A11 SPINT2 SPRY4 TARBP1 TNNT1

Down-regulated or lower (40):
- AQP1 (aquaporin 1 (Colton blood group))
- C6orf62 (chromosome 6 open reading frame 62)
- CALR (calreticulin)
- CCL2 (C-C motif chemokine ligand 2)
- CDH11 (cadherin 11)
- COL1A1 (collagen type I alpha 1 chain)
- CTSZ (cathepsin Z)
- EFEMP1 (EGF-like fibulin extracellular matrix protein 1)
- EMP3 (epithelial membrane protein 3 (MAM blood group))
- GABRE (gamma-aminobutyric acid type A receptor subunit epsilon)
- H1-2 (H1.2 linker histone, cluster member)
- HMGCS1 (3-hydroxy-3-methylglutaryl-CoA synthase 1)
- IGFBP3 (insulin like growth factor binding protein 3)
- IGFBP4 (insulin like growth factor binding protein 4)
- IGFBP5 (insulin like growth factor binding protein 5)
- JUN (Jun proto-oncogene, AP-1 transcription factor subunit)
- JUND (JunD proto-oncogene, AP-1 transcription factor subunit)
- KRT4 (keratin 4)
- LRRC17 (leucine rich repeat containing 17)
- MAL (mal, T cell differentiation protein (MAL blood group))
- MARCKS (myristoylated alanine rich protein kinase C substrate)
- MEIS2 (Meis homeobox 2)
- MGP (matrix Gla protein)
- MN1 (MN1 proto-oncogene, transcriptional regulator)
- NREP (neuronal regeneration related protein)
- P4HA2 (prolyl 4-hydroxylase subunit alpha 2)
- PECAM1 (platelet and endothelial cell adhesion molecule 1)
- RHOB (ras homolog family member B)
- RPL37A (ribosomal protein L37a)
- S100A2 (S100 calcium binding protein A2)
- SMAD3 (SMAD family member 3)
- SOX11 (SRY-box transcription factor 11)
- SPARC (secreted protein acidic and cysteine rich)
- SPRR1B (small proline rich protein 1B)
- TCF4 (transcription factor 4)
- VCAM1 (vascular cell adhesion molecule 1)
- ZFPM2 (zinc finger protein, FOG family member 2)
- ZIC1 (Zic family zinc finger 1)
- ZNF274 (zinc finger protein 274)
- ZW10 (zw10 kinetochore protein)

Gene list: LJP007 HA1E 24H-OSI-930-10
